AE-10-FH02_0.01uM
Homo sapiens, Harmonizome dataset NIBR DRUG-seq U2OS MoA Box Gene Expression Profiles

Dose=0.01uM, Baz2-icr, Dual BAZ2A/BAZ2B inhibitor;BAZ2A, BAZ2B dual inhibitor targeting BAZ2A, BAZ2B (Novartis, 91654625)

Link: https://pubchem.ncbi.nlm.nih.gov/compound/91654625
Set type: drug perturbation
Association: gene-drug perturbation associations by differential expression of gene following drug perturbation
Measurement: gene expression by RNA-seq

Increased expression (31):
PPDPF RPS21 RPL37A UBB RPL37 NDUFA3 MRPL14 RPLP1 UQCR10 LGALS1 RPL35 RPS15 COX6B1 MT1E NDUFA11 RPL18 APRT RPL28 NDUFV3 RPL18A COX5B RPS26 RPS10 RPS19 FAU
RPS27 RPL41 TPM2 RPL38 EIF3G RPLP2

Decreased expression (1):
- SFTPA2 (surfactant protein A2)
